# GSK-923295

Organism: Homo sapiens
Source: Enrichr library Proteomics Drug Atlas 2023
Set type: proteins whose abundance changes after treatment with a compound
Resource: https://www.nature.com/articles/s41587-022-01539-0

Up-regulated or higher (149):
IGFBP2 ITM2B KIF11 MRPL53 DOCK11 PLPP3 VTN TNFRSF12A MTUS2 HSD17B7 ZNF296 PRG4 CCNB1 DLGAP5 AURKB CD63 PCSK9 FAS HJURP NEIL1 POLR3H TMEM59 CLU NDFIP1 PLEKHB2
MAGEA12 CDCA8 IGFBP6 IQCE CKAP2L AKR1C2 ZNF385A GDF15 KIF23 PLK1 PIP SMTN F2 CKAP2 SC5D FGB HBA1 LPIN1 MDM2 UBE2S TSPAN3 NBR1 PSRC1 HMGCS1 SBSN
ARHGEF28 SHCBP1 F5 APOE PTTG1IP ACSS2 SPINT2 H1-0 IDI1 C5 GTSE1 QSOX1 DAP LTBR BTBD3 APOB OTUD5 FGFBP1 COL14A1 GAS2L3 DNAH12 CYP51A1 FTL RNF149 IFNGR1
GINM1 PDP2 ANLN F13A1 C7 IFRD1 KIF2C SGO2 ABCA12 KMT5A MVK CST3 MSMO1 PRC1 ERG28 RGS3 DPYD PLXNB1 STK17B TNFRSF10D KIFC1 HMCN1 CCDC158 TDG ASPM
ATF3 TP53 ETS2 CDT1 CKM ACTA1 LSS MCPH1 TAX1BP1 QTRT1 DHCR7 AURKA VGF MVD PSAP CDCA2 DHCR24 MORF4L2 CENPF CDKN1A FN1 TPX2 AGAP1 FDFT1 TRIAP1
FTH1 FSTL1 COA6 SQLE LAPTM4A AZGP1 KIF18A CPA4 NCOA4 INCENP SLC6A6 TIMP1 ZNF689 CPN1 PPARGC1B RACGAP1 BSN INHBA BIRC5 KIF20A TIMP2 TROAP CST6 ZNF669

Down-regulated or lower (148):
PDLIM2 EHF WDR46 TNIP2 FRMPD3 DDX24 CCP110 CCDC112 ARHGEF11 SOX4 KLF16 UTP14A ISG20L2 FEM1C RBM23 UTP20 ZNF395 NOC3L DCAF12 DUSP11 SINHCAF RRP36 ZNF616 PPL FYTTD1
UNG EHBP1 THAP11 GLI2 BMS1 CLK2 CEP78 EXO1 PDCD11 RPS19BP1 BCAP29 ONECUT3 EXD2 CEP57 DIAPH3 CCDC137 ZNF317 CYP24A1 EPN3 UTP11 ANKMY2 RBM28 FBXO5 ZDHHC5 SPIDR
ATAD2 FEM1A BIRC2 SH3RF2 CDC42EP3 RTL6 ZNF740 HOXB9 FNIP1 CCDC170 ZNF799 CDC25B NIFK WDR76 SLC25A39 ZCCHC9 WEE1 SLAIN2 FANCM OLFM2 DIXDC1 PITPNM1 ZC3H12C RGPD5 SUN2
CDCA7 CCDC86 PDCD4 CASP8AP2 MIDN MCM10 SLC5A3 TMEM102 SLF2 SCARA3 UTP23 ZNF770 ZFAND5 KANK2 DDX56 TPGS2 ZNF664 CCNA2 SEMA4D RHOBTB3 CCNE2 CRIPT CCDC71 ZIC2 RPGRIP1L
FAM133B MIEF2 JDP2 DDX49 DDX10 RASSF3 SNX8 MCC MT2A DDX52 SIMC1 TFAP4 RRM2 TACC1 ZNF768 ZKSCAN1 MCM3AP S100PBP RPL7L1 BRCA2 CMAS CCDC59 DZIP3 PPRC1 MTSS2
GBF1 KIAA0753 TGIF1 SGMS1 SRFBP1 TCEANC2 ODC1 RGPD8 FAM204A HYLS1 ATXN2 TCOF1 FAM219A ABT1 MAST3 SDC1 ATF6 TRAK2 TTLL5 RASSF8 SENP1 EVPL CLSPN
